Organism: Homo sapiens
Source: Enrichr library LINCS L1000 Chem Pert
Set type: genes differentially expressed after treatment with a drug or compound
Resource: https://clue.io/

Up-regulated or higher (95):
- ABHD5 (abhydrolase domain containing 5, lysophosphatidic acid acyltransferase)
- ACTL8 (actin like 8)
- ADAM20 (ADAM metallopeptidase domain 20)
- ADH5 (alcohol dehydrogenase 5 (class III), chi polypeptide)
- ADRA2A (adrenoceptor alpha 2A)
- ADRA2B (adrenoceptor alpha 2B)
- ALG8 (ALG8 alpha-1,3-glucosyltransferase)
- AMDHD2 (amidohydrolase domain containing 2)
- APOC4 (apolipoprotein C4)
- APOD (apolipoprotein D)
- APOE (apolipoprotein E)
- ARID5A (AT-rich interaction domain 5A)
- ASCC3 (activating signal cointegrator 1 complex subunit 3)
- ASGR2 (asialoglycoprotein receptor 2)
- ASH1L (ASH1 like histone lysine methyltransferase)
- ASRGL1 (asparaginase and isoaspartyl peptidase 1)
- ATP8A1 (ATPase phospholipid transporting 8A1)
- BET1 (Bet1 golgi vesicular membrane trafficking protein)
- BOLA1 (bolA family member 1)
- BRCA2 (BRCA2 DNA repair associated)
- C5 (complement C5)
- CA14 (carbonic anhydrase 14)
- CALM1 (calmodulin 1)
- CAPZB (capping actin protein of muscle Z-line subunit beta)
- CASP6 (caspase 6)
- CCDC85B (coiled-coil domain containing 85B)
- CCL25 (C-C motif chemokine ligand 25)
- CCT2 (chaperonin containing TCP1 subunit 2)
- CD40 (CD40 molecule)
- CD6 (CD6 molecule)
- CDHR1 (cadherin related family member 1)
- CDV3 (CDV3 homolog)
- COL8A2 (collagen type VIII alpha 2 chain)
- CREB1 (cAMP responsive element binding protein 1)
- CROCC (ciliary rootlet coiled-coil, rootletin)
- CRTC1 (CREB regulated transcription coactivator 1)
- CTF1 (cardiotrophin 1)
- CYB5R4 (cytochrome b5 reductase 4)
- CYLD (CYLD lysine 63 deubiquitinase)
- CYP26B1 (cytochrome P450 family 26 subfamily B member 1)
- DNAAF2 (dynein axonemal assembly factor 2)
- DYNC2LI1 (dynein cytoplasmic 2 light intermediate chain 1)
- EIF4EBP1 (eukaryotic translation initiation factor 4E binding protein 1)
- EPB41L2 (erythrocyte membrane protein band 4.1 like 2)
- ERLIN1 (ER lipid raft associated 1)
- ESR1 (estrogen receptor 1)
- FAM13B (family with sequence similarity 13 member B)
- FCHSD2 (FCH and double SH3 domains 2)
- GABRA4 (gamma-aminobutyric acid type A receptor subunit alpha4)
- GAL3ST1 (galactose-3-O-sulfotransferase 1)
- GARRE1 (granule associated Rac and RHOG effector 1)
- GAS6 (growth arrest specific 6)
- GREM2 (gremlin 2, DAN family BMP antagonist)
- GRID2 (glutamate ionotropic receptor delta type subunit 2)
- GRM5 (glutamate metabotropic receptor 5)
- GYS1 (glycogen synthase 1)
- GZMA (granzyme A)
- HSF1 (heat shock transcription factor 1)
- HSPA1A (heat shock protein family A (Hsp70) member 1A)
- INHBE (inhibin subunit beta E)
- ITPR1 (inositol 1,4,5-trisphosphate receptor type 1)
- JADE2 (jade family PHD finger 2)
- KAT6A (lysine acetyltransferase 6A)
- KLHL21 (kelch like family member 21)
- LAGE3 (L antigen family member 3)
- MAIP1 (matrix AAA peptidase interacting protein 1)
- MNAT1 (MNAT1 component of CDK activating kinase)
- NR0B1 (nuclear receptor subfamily 0 group B member 1)
- NR1H2 (nuclear receptor subfamily 1 group H member 2)
- PLP1 (proteolipid protein 1)
- PSIP1 (PC4 and SRSF1 interacting protein 1)
- PTPRK (protein tyrosine phosphatase receptor type K)
- PWP1 (PWP1 homolog, endonuclein)
- RAB27A (RAB27A, member RAS oncogene family)
- RBM15B (RNA binding motif protein 15B)
- REG1CP (regenerating family member 1 gamma, pseudogene)
- SHB (SH2 domain containing adaptor protein B)
- SLC38A7 (solute carrier family 38 member 7)
- SNCA (synuclein alpha)
- SOD2 (superoxide dismutase 2)
- SORBS3 (sorbin and SH3 domain containing 3)
- SPINK2 (serine peptidase inhibitor Kazal type 2)
- STX1A (syntaxin 1A)
- STXBP2 (syntaxin binding protein 2)
- TALDO1 (transaldolase 1)
- TMEM97 (transmembrane protein 97)
- UBQLN2 (ubiquilin 2)
- VAPB (VAMP associated protein B and C)
- VPS72 (vacuolar protein sorting 72 homolog)
- ZNF783 (zinc finger protein 783)
- ZNF821 (zinc finger protein 821)
- ZNF83 (zinc finger protein 83)
- ZNF862 (zinc finger protein 862)
- ZNHIT2 (zinc finger HIT-type containing 2)
- ZSCAN12 (zinc finger and SCAN domain containing 12)

Down-regulated or lower (86):
HTR2C, PCMT1, CLCNKB, USP22, HADHA, ADAR, ALDOA, KCNMA1, PRKCI, ACSL1, MAP4K5, TOR3A, ABHD6, CD2BP2, CCL5, FAH, GLRX2, ATF7IP2, DBI, APOE, ZCCHC24, XRCC4, IQGAP1, YRDC, CRYBB1,
DTNA, DUSP7, PRRC2C, HMBS, PPP1R9A, LEPR, HAVCR1, ZNF586, GPRASP3, CAPG, CCND3, HLA-DRA, EML3, TEAD3, CLEC1B, CD320, PNOC, AHNAK, HTR3A, EHMT1, RNF19A, IRS1, LMX1B, ALDH9A1, IGF1R,
HOXA11, PARD3, COLGALT2, CCHCR1, IPO7, CENPC, IGFBP1, CD63, GAPDH, CXCL2, ENPP1, TMEM230, ADCK2, AKR1C3, APMAP, CASP1, CTSD, IGFBP2, AFF1, CTSE, RAB3GAP2, HOXD10, ACSF2, ALOX5, MGRN1,
B4GALT7, CDC14B, OR1D2, AMPD1, NR3C1, ABHD2, ENDOU, AMPD2, PTPRC, LIMCH1, ADSL

Set: CPC006 NCIH1836 6H-sid 26681509-88.8
